Organism: Homo sapiens
Source: Enrichr library Proteomics Drug Atlas 2023
Set type: proteins whose abundance changes after treatment with a compound
Resource: https://www.nature.com/articles/s41587-022-01539-0

Up-regulated or higher (146):
- XIRP1 (xin actin binding repeat containing 1)
- CLOCK (clock circadian regulator)
- NAT14 (N-acetyltransferase 14 (putative))
- LTN1 (listerin E3 ubiquitin protein ligase 1)
- SF1 (splicing factor 1)
- UVRAG (UV radiation resistance associated)
- GLDC (glycine decarboxylase)
- NLGN2 (neuroligin 2)
- RASA4 (RAS p21 protein activator 4)
- PLEKHG4 (pleckstrin homology and RhoGEF domain containing G4)
- PIP4P2 (phosphatidylinositol-4,5-bisphosphate 4-phosphatase 2)
- CRADD (CARD and death domain containing adaptor protein)
- UROS (uroporphyrinogen III synthase)
- ISOC2 (isochorismatase domain containing 2)
- ADAM22 (ADAM metallopeptidase domain 22)
- MIPOL1 (mirror-image polydactyly 1)
- TRAPPC2 (trafficking protein particle complex subunit 2)
- SP100 (SP100 nuclear body protein)
- HPS4 (HPS4 biogenesis of lysosomal organelles complex 3 subunit 2)
- CYBA (cytochrome b-245 alpha chain)
- SENP8 (SUMO peptidase family member, NEDD8 specific)
- LYPLA1 (lysophospholipase 1)
- HMOX2 (heme oxygenase 2)
- SEPHS1 (selenophosphate synthetase 1)
- ABCA13 (ATP binding cassette subfamily A member 13)
- PEX16 (peroxisomal biogenesis factor 16)
- GPRASP2 (G protein-coupled receptor associated sorting protein 2)
- CKM (creatine kinase, M-type)
- SIGIRR (single Ig and TIR domain containing)
- ST3GAL6 (ST3 beta-galactoside alpha-2,3-sialyltransferase 6)
- TMEM184A (transmembrane protein 184A)
- HPX (hemopexin)
- DNAJC30 (DnaJ heat shock protein family (Hsp40) member C30)
- FOXRED2 (FAD dependent oxidoreductase domain containing 2)
- ECI1 (enoyl-CoA delta isomerase 1)
- MGST1 (microsomal glutathione S-transferase 1)
- TBC1D13 (TBC1 domain family member 13)
- MAGEB1 (MAGE family member B1)
- TMPO (thymopoietin)
- SHANK2 (SH3 and multiple ankyrin repeat domains 2)
- TCP11L1 (t-complex 11 like 1)
- ELOVL1 (ELOVL fatty acid elongase 1)
- TMEM222 (transmembrane protein 222)
- BET1L (Bet1 golgi vesicular membrane trafficking protein like)
- XYLT2 (xylosyltransferase 2)
- LRP4 (LDL receptor related protein 4)
- HEXA (hexosaminidase subunit alpha)
- MIDN (midnolin)
- MINDY2 (MINDY lysine 48 deubiquitinase 2)
- RASGRP2 (RAS guanyl releasing protein 2)
- OASL (2'-5'-oligoadenylate synthetase like)
- TMEM134 (transmembrane protein 134)
- TMCO4 (transmembrane and coiled-coil domains 4)
- CDC37L1 (cell division cycle 37 like 1, HSP90 cochaperone)
- HAUS4 (HAUS augmin like complex subunit 4)
- RAP1GDS1 (Rap1 GTPase-GDP dissociation stimulator 1)
- SYNE1 (spectrin repeat containing nuclear envelope protein 1)
- CACNB3 (calcium voltage-gated channel auxiliary subunit beta 3)
- ZNF385B (zinc finger protein 385B)
- PARPBP (PARP1 binding protein)
- CHST3 (carbohydrate sulfotransferase 3)
- CDC25B (cell division cycle 25B)
- RPSA (ribosomal protein SA)
- HELQ (helicase, POLQ like)
- NAP1L1 (nucleosome assembly protein 1 like 1)
- ATP6V0D1 (ATPase H+ transporting V0 subunit d1)
- FHIT (fragile histidine triad diadenosine triphosphatase)
- CUL9 (cullin 9)
- KCTD12 (potassium channel tetramerization domain containing 12)
- VPS28 (VPS28 subunit of ESCRT-I)
- ATF6B (activating transcription factor 6 beta)
- ASAP3 (ArfGAP with SH3 domain, ankyrin repeat and PH domain 3)
- TTN (titin)
- SMIM26 (small integral membrane protein 26)
- SELENBP1 (selenium binding protein 1)
- REX1BD (required for excision 1-B domain containing)
- MROH6 (maestro heat like repeat family member 6)
- PSMG4 (proteasome assembly chaperone 4)
- ZNF436 (zinc finger protein 436)
- H1-4 (H1.4 linker histone, cluster member)
- STK33 (serine/threonine kinase 33)
- ATP8B1 (ATPase phospholipid transporting 8B1)
- MTX2 (metaxin 2)
- ZCCHC24 (zinc finger CCHC-type containing 24)
- PDE9A (phosphodiesterase 9A)
- MTX3 (metaxin 3)
- HTD2 (hydroxyacyl-thioester dehydratase type 2)
- LIPT1 (lipoyltransferase 1)
- DESI1 (desumoylating isopeptidase 1)
- MIS12 (MIS12 kinetochore complex component)
- CCDC34 (coiled-coil domain containing 34)
- RNF185 (ring finger protein 185)
- TRAPPC6A (trafficking protein particle complex subunit 6A)
- ZBTB6 (zinc finger and BTB domain containing 6)
- CCDC90B (coiled-coil domain containing 90B)
- DENND3 (DENN domain containing 3)
- TMEM64 (transmembrane protein 64)
- KCTD20 (potassium channel tetramerization domain containing 20)
- CCNDBP1 (cyclin D1 binding protein 1)
- RERE (arginine-glutamic acid dipeptide repeats)
- SLC6A8 (solute carrier family 6 member 8)
- GATD1 (glutamine amidotransferase class 1 domain containing 1)
- CYB5B (cytochrome b5 type B)
- RGS12 (regulator of G protein signaling 12)
- GSTK1 (glutathione S-transferase kappa 1)
- PSMB10 (proteasome 20S subunit beta 10)
- IGFBP5 (insulin like growth factor binding protein 5)
- PCBD2 (pterin-4 alpha-carbinolamine dehydratase 2)
- GPD1 (glycerol-3-phosphate dehydrogenase 1)
- VPS25 (vacuolar protein sorting 25 homolog)
- SIRT3 (sirtuin 3)
- FAM199X (family with sequence similarity 199, X-linked)
- CLCN5 (Cl-/H+ antiporter 5)
- ACY1 (aminoacylase 1)
- NUDT18 (nudix hydrolase 18)
- PIGL (phosphatidylinositol glycan anchor biosynthesis class L)
- GLTP (glycolipid transfer protein)
- PPTC7 (protein phosphatase targeting COQ7)
- KLF2 (KLF transcription factor 2)
- ADAM19 (ADAM metallopeptidase domain 19)
- RPS26 (ribosomal protein S26)
- HEXIM2 (HEXIM P-TEFb complex subunit 2)
- PGLS (6-phosphogluconolactonase)
- HERPUD1 (homocysteine inducible ER protein with ubiquitin like domain 1)
- MBOAT2 (membrane bound glycerophospholipid O-acyltransferase 2)
- MIF4GD (MIF4G domain containing)
- IMMP2L (inner mitochondrial membrane peptidase subunit 2)
- AMACR (alpha-methylacyl-CoA racemase)
- SGSH (N-sulfoglucosamine sulfohydrolase)
- PSMD14 (proteasome 26S subunit, non-ATPase 14)
- VMA21 (vacuolar ATPase assembly factor VMA21)
- FZD7 (frizzled class receptor 7)
- DENND5A (DENN domain containing 5A)
- NR2C1 (nuclear receptor subfamily 2 group C member 1)
- EIF3K (eukaryotic translation initiation factor 3 subunit K)
- FBXW9 (F-box and WD repeat domain containing 9)
- ATXN7L3B (ataxin 7 like 3B)
- NET1 (neuroepithelial cell transforming 1)
- NDRG2 (NDRG family member 2)
- MYLK (myosin light chain kinase)
- COPS4 (COP9 signalosome subunit 4)
- IFT54 (intraflagellar transport 54)
- SNTA1 (syntrophin alpha 1)
- REV3L (REV3 like, DNA directed polymerase zeta catalytic subunit)
- TTC9C (tetratricopeptide repeat domain 9C)
- PPHLN1 (periphilin 1)

Down-regulated or lower (140):
ANKRD16, AGAP2, KBTBD8, STRADA, EIF4EBP1, MYH7, DCHS2, MCTP2, MT1E, ZNF503, NRM, EIF4EBP2, ZNF616, SYNGAP1, NR4A1, MAX, ITM2B, DCAF5, MED30, UPF3A, LAMA3, CCDC18, CLSTN3, MED10, MRPL52,
TIMM17B, EMC10, FUBP1, WTAP, IFIH1, CPLANE1, PKNOX1, LAPTM4A, ABCC9, NDE1, PPIE, SRSF9, HACE1, WASHC3, PLSCR1, PDRG1, ADGRG1, PIM3, RFX7, PITHD1, AXIN1, FITM2, FAM135A, TBCA, LAP3,
TENT5A, PAXIP1, FTL, SORBS1, ZWINT, MT1F, AMOT, TSSC4, SEC14L1, ISY1, CEP85, TPM4, LCP1, KIAA1958, ZNF430, DEPDC7, BAG3, KCTD2, ZNF417, TANK, TPM1, C1QTNF3, ZNF367, NDFIP1, PDCD7,
MEF2A, ATP8B2, BCL9L, KIFC3, OTUD5, TAF1D, COA4, SLC4A3, FIZ1, DNAJC24, FAM110C, VGF, S100PBP, BHLHA15, DST, RCN1, CRCP, NOLC1, SGSM1, TPST2, CLTA, SLC2A3, CCPG1, HNRNPU, ANTXR2,
PAQR4, PRUNE1, JPT2, FTH1, KDM8, DPY30, GLI2, ENO1, PFDN1, MCFD2, F13A1, GRTP1, CRTC3, PTGS1, ALPK3, TET1, SLC35B3, OBSL1, PLEKHH2, NRBF2, MRC2, AP1S2, TNFRSF21, HBB, TEPSIN,
DOHH, UBE2G2, ZBTB25, CDC42EP3, MT2A, MSRB2, NCSTN, EPB41L5, MT1X, TMEM59, RAP1B, ENDOV, RNF19A, CENPT, COA6

Gene set: UPF 648
